Organism: Homo sapiens
Source: Enrichr library LINCS L1000 Chem Pert
Set type: genes differentially expressed after treatment with a drug or compound
Resource: https://clue.io/

Up-regulated or higher (100):
FZR1, P2RY13, AKR1A1, TRAM2, EMX1, NOL3, KLF3-AS1, CLCN7, NPM1, TP53BP1, ANK1, NRP1, BTF3P11, BMAL1, CEP68, HTR3A, IQGAP1, ING1, RTN3, KRIT1, APOBEC3A, CD81, CLPX, SPACA9, GINS2,
ADAP1, TAPBPL, ATOSB, ATP5PF, AOX1, FAM234B, CHD5, CGA, PKP3, LIMCH1, FERMT2, AMZ2, CNTN2, AGPAT5, GNG5, POU5F1B, ULK2, BEX4, HUNK, STIMATE, FBXO24, ZXDB, PYY, EHD2, ZC3H7B,
CD4, COPS7B, LMO4, SIRT3, FMO5, CREB3L1, AKIRIN2-AS1, ASCL1, DTL, CYP2A7P1, NOX4, ITGA2B, HTR2C, ITGA2, KIF17, ZXDC, RASGRF1, GNAT1, B3GNT3, TBC1D1, KCNK10, GABRB3, SHTN1, GMFB, CD40,
FOXN3, KLHL26, ZNHIT2, ADCY9, ENSA, CLU, CAPN10, MOG, COPS8, PRNP, IL16, UBE2L6, CYP1A2, INF2, ASPN, FBXL12, KIR3DX1, ANKRD12, NOSIP, ACTB, TCP10L3, MIA2, BTD, CLCNKB, EPS15

Down-regulated or lower (69):
ABCA5, ABCA6, ACSBG1, ADCY2, ALOX12, AMDHD2, ARHGAP35, ATG12, ATP6V1D, BHLHE40, BTN2A2, C10orf95, C5, CACNA1I, CACNG4, CACNG5, CADM4, CARMIL1, CCDC92, CD36, CD7, CDC45, CDK2, CDK5RAP3, CEBPD,
CEP72, CEP85, CHRNG, CIAO3, COL8A1, CPNE6, CREM, CYB561D2, CYP3A43, DBH, DDR1, DICER1, DNAJC12, DNTTIP2, DYRK1B, EIF2B3, EIF4EBP1, FAIM, FAM149B1, FAM153A, FOSL1, FYN, GAD1, GNPDA1, HLA-DRA,
IL4R, ILK, KIAA0753, NALF1, NPRL2, NRF1, NTRK2, PAPPA2, PTPRC, PXN, RAB27A, RAB31, RRP8, SCARB1, SH3BP5, SNHG20, STX1A, TOR1A, ZMIZ1

Set: CPC019 A549 24H-geldanamycin-10.0
